Organism: Homo sapiens
Source: Enrichr library SysMyo Muscle Gene Sets
Set type: genes differentially expressed in disease samples or models against controls
Resource: http://sys-myo.rhcloud.com/

Down-regulated or lower (300):
1190002N15RIK, 2610528A11RIK, 2810474O19RIK, 5430435G22RIK, ABCA7, ABCG2, ABHD8, ABLIM1, ACSL4, ACTG2, ACTN3, ADCY7, ADGRE5, ADGRG3, AKAP12, AKTIP, ALOX5AP, ANGPT1, ANKRD1, ANKRD33B, ANPEP, ANXA6, AOX1, APPL2, ARHGAP5,
ATP1B1, BBS2, BICC1, C1QTNF3, C1S, CA3, CACNG1, CADM4, CAR13, CAR8, CCDC88A, CCK, CCL8, CD200, CD34, CD82, CDC42EP3, CDH11, CDH15, CDHR1, CEBPA, CELF2, CHM, CHRNA1, CHRNB1,
CHST2, CMBL, CMTM3, COL4A1, COL4A2, COL6A1, COL6A2, COTL1, CPNE2, CREG1, CRIP1, CRYAB, CRYBG1, CSF2RB, CST6, CTLA2A, CTNNAL1, CXCR4, DAB2, DAPK2, DBN1, DBP, DCN, DDAH2, DEPTOR,
DES, DGKA, DMPK, DNM1, DOCK7, DPYSL3, DTNA, EDIL3, EEA1, EHD3, EMB, ENO3, ENPP3, EPHB6, ESYT1, ETFBKMT, EVI2A, EYA1, FAM117A, FAM20C, FBLN7, FBXO32, FCGRT, FGFR1, FHL1,
FHOD3, FMO1, G0S2, GADD45A, GATM, GFRA1, GLUL, GPC6, GPM6B, GPT2, GPX3, GSTA4, GSTM1, GSTM5, H19, HACD4, HOOK2, HS3ST1, HSD3B7, HTRA1, ID2, ID3, IFI202B, IFITM1, IFITM6,
IFT74, IGFBP2, IGFBP3, IGFBP5, IGFBP6, IL18, IRS1, ISLR, ITFG1, ITGA7, JAM2, JDP2, JMJD1C, JUP, KCNMB4, KLHL13, KLHL24, LARP6, LGALS2, LMCD1, LMO7, LOC100861853, LPP, LRP4, MALAT1,
MAP1LC3A, MBNL1, MEIS2, METTL7A1, MMD, MMP2, MT1, MT2A, MTSS1, MXRA8, MYF5, MYL9, MYOD1, NCAM1, NDRG4, NDUFB7, NEFL, NFIX, NHSL1, NID2, NPTX1, NR1D2, NR1I4, NRP2, NSG1,
NUDT4, OGN, OLFM1, OLFML2B, OLFML3, OXR1, PACS2, PAQR7, PAX7, PBXIP1, PCMTD1, PCMTD2, PDCD4, PDE4B, PDK4, PDLIM2, PDLIM3, PDLIM4, PDPN, PEG3, PHKB, PKIA, PKP2, PLA1A, PLA2G7,
PLCB4, PLEKHO1, PLOD2, PLSCR2, PLTP, POPDC1, POPDC3, PRDX2, PRICKLE1, PRKG2, PRSS23, PTGIS, PTGS1, PTN, PTPRD, RALGDS, RAPSN, RASA1, RASA4, RBL2, RBP1, RDH5, RENBP, RETREG1, RGCC,
RIN2, RNASE4, RNF128, ROCK1, ROCK2, RTN2, S100A10, SASH1, SDC2, SEC16B, SELENOP, SEMA3E, SERPINF1, SH3BGRL, SH3BP5, SH3D19, SH3GLB1, SIX1, SLC24A3, SLC4A7, SMARCA5, SMOC2, SNAI2, SORCS2, SORD,
SOX11, SOX4, SPINT1, SRPX2, SSPN, ST3GAL5, STAG2, STBD1, SULF2, SVIL, SYNPO2, SYT13, SYTL2, TAFA5, TANC1, TAOK1, TCEAL1, TECR, TEF, TENM3, THBS2, TMEFF2, TMEM119, TMEM123, TMEM140,
TMEM37, TMEM47, TNNT2, TPCN1, TPD52, TPPP3, TRIM2, TRP53INP1, TSC22D3, TSHZ1, TSPAN12, TSPAN6, TTC28, TUBB3, UCP2, UGCG, USP11, VDR, VPS35, WIPI1, XRCC5, ZBTB20, ZFHX4, ZFP280D, ZFP943

Set: MGS334 C2c12 myoblast conversion to fat by PRDM16 v control GSE15895
Study: GSE15895
